# CRCGN017_MCF10A.WT.HP_24H:J20

Organism: Homo sapiens
Source: Harmonizome dataset Carcinogenome Chemical Perturbation Carcinogenicity Signatures
Set type: small molecule perturbation
Association: gene-small molecule perturbation associations by differential expression of gene following small molecule perturbation
Measurement: gene expression by L1000 assay

4-acetylaminobiphenyl 33.51 um perturbation at 24 h in MCF10A.WT.HP (Carcinogenome)

Increased expression (86):
E2F2 KLHL21 ABHD6 MAMLD1 WIF1 GPER1 MAP7 ABCC5 PRKCH STAT3 BLTP2 CNRIP1 ZNF556 GARRE1 RBKS OLFML2B TSR2 COQ8A MAST2 IFI27 MAP2K3 ZNF189 SDF2 MCUR1 SPAG5
METRN DDX10 FLOT2 PSTPIP1 SESN1 ECHDC1 RBP1 MAOB TMEM9B PDCD5 STIM1 ABITRAM RIC8B GIT1 TSPYL2 GALNT10 CRYAB LAPTM4A KXD1 SERPINA3 MCTS1 RWDD1 DIRAS3 PENK DCAF11
NBAS EVX1 ELAPOR1 POLDIP2 FKBP5 NSMF KIF1B SCRG1 UNC119B EMD DERL2 MVD OCEL1 NDUFA8 CIDEB THBS4 TBX19 TSPAN1 CD59 PAPPA TRAF4 F8 HS1BP3 PDSS2 DKK4
PIERCE1 SNX3 UBA52 HSPB2 TFF1 HAVCR1 F2RL1 SREBF2 SNRPN BORCS6 MXD1

Decreased expression (82):
S100A8 DNAJA3 NUP85 UFM1 PCNA STUB1 IARS2 PPP2R5E KCTD2 TMEM94 NLRP4 DIPK1A SPG7 PRCC RAI14 ADPGK CACNB3 TENT4A DDX41 NGRN CD200 SMIM5 PCSK7 ACAA1 ATG3
TUBA4A MRPS7 CHKB SUPV3L1 MEFV NAT9 SMAD7 ZNF12 ADAMTSL3 KLHL3 MRPL58 PFN1 NUDT15 CDK5RAP3 FKBP4 METTL3 FAIM NPTX1 RAB23 NFE2L3 NSUN5 KCTD3 FAM193B PRPSAP1 PLCL1
DHX30 ANKZF1 TOPBP1 INSIG2 CDC42EP3 CDK3 SAP30BP CDR2L CTSA NDUFA10 SUCLA2 USP9Y PGAP4 PALM2AKAP2 DHX16 FCGR2B IER5 UBE2O EVI2B RPH3A PPIB ZNF217 BANK1 HPCAL1 LOC102723713
FILIP1L HPGD P2RX1 EIF3D IDH1 FCGR2A SRSF4
